CRCGN013_HEPG2_24H:B09
Homo sapiens, Harmonizome dataset Carcinogenome Chemical Perturbation Carcinogenicity Signatures

tamoxifen 5.15 um perturbation at 24 h in HEPG2 (Carcinogenome)

Set type: small molecule perturbation
Association: gene-small molecule perturbation associations by differential expression of gene following small molecule perturbation
Measurement: gene expression by L1000 assay

Increased expression (30):
ALDOC, NOSIP, RRS1, LCN2, ABCC5, NR1H2, IKBKE, GPATCH8, CHN1, MTERF3, DYRK3, ABHD6, NSDHL, CYCS, CARMIL1, MEF2C, SQOR, UBQLN2, IL32, VRK2, NOTCH1, BLVRB, PRR15L, FCHO1, TMPRSS11E,
TRIB3, EDEM1, DDX42, SRC, CEP83

Decreased expression (25):
IARS2, ADI1, GNAS, MAPK13, MRPS2, SLC35F2, GTPBP8, PPP2R3C, NGRN, PKIG, OXA1L, HSD17B11, TM9SF3, ST6GALNAC2, LYPLA1, TRAPPC3, TLR4, C2CD5, TOR1A, ZNF586, SOCS4, CCNB2, TLCD3A, SCAND1, EDN1
